# PLC Pericyte Lineage Cell Markers PMID30078729

Organism: Mus musculus
Source: Enrichr library HDSigDB Mouse 2021
Set type: gene signatures collected for Huntington's disease research
Resource: https://www.hdinhd.org/

Genes (11):
Abcc9 Coxfa4l2 Foxf2 Heyl Igfbp7 Itga1 Kcnj8 Mylk Pald1 Rgs4 Rgs5

Study: PMID:30078729
